Gene list: Peripheral motor neuropathy C0235025 mouse GSE1947 sample 104
Species: Mus musculus
Database: Enrichr library Disease Perturbations from GEO
Study: GSE1947
Set type: genes differentially expressed in disease samples or models against controls
Resource: http://www.ncbi.nlm.nih.gov/geo/

Up-regulated or higher (256):
Ctnnb1, Rab18, Tmem250, Eef1a1, Rps3a1, Atp5f1a, Cdkn1c, Dct, Txndc16, Cul4a, Arhgap39, Rps10, Rpl18, Anxa1, Tardbp, Plp2, Emp3, H3f3a, Rps5, Mmp14, Egr2, Plin2, Atp6v1b2, Pcbp1, Rpl7a,
Csrp2, Zfand5, Max, Calr, Plxnd1, Copb1, Serpine2, Arhgdia, Zfand6, Ezr, Postn, Ctps1, H2az1, Tmed10, Gypa, Morf4l2, Cerk, Gtf2b, Hspa1a, Arl2bp, Rmnd5a, Hmgn1, Trnt1, Btg1, Psmb3,
Psma3, Ccnd3, Psma4, Hmgb3, Krt35, Ppia, Tpt1, Fos, Psmb7, App, Gm6570, Etv1, Pnrc2, Id2, Itih5, Lgals1, Tle3, Clvs1, Crlf3, Psat1, Ddit4, Adcy2, Spata13, Fam120a, Ddx5,
Hsph1, Kcna1, Wbp1, Chd4, LOC674800, Slc1a4, Dld, Bmi1, Tmem59, Erh, Apoe, Rbbp7, Tbxas1, Sox2, C5ar1, Amd2, Pdia3, Hsf4, Fam171a1, Txn1, Phldb2, Ephb3, Pcna, Arf4, Vps26a,
Clic4, Lats2, Esd, Timp3, Npm1, Msn, Slc22a1, Ppid, Sh3bp1, Sumo3, Aurkb, H3c11, Xlr3b, Mad2l1, Nucleolin, Hnrnpm, Aplnr, Ss18, Psma6, Cachd1, Hnrnph1, Cfl1, Gstm6, Cct4, Sec11a,
Gm7426, Rasd1, Tmem38b, Sat1, Cdk4, Ddhd1, Itgb1, Cdk1, Hsp90ab1, Gcm1, Usp1, Rpl19, Rab5if, Clps, Pou3f1, Abca1, Atp5c1-ps, Elovl5, Anxa5, Gnai3, Pip4p2, Mdh2, Cbfb, Dusp16, Cd63,
Psmc6, Tsx, LOC100044627, Psma1, Angptl2, Rack1, Fkbp1a, Zranb2, Srsf2, Id4, Cadm1, Hsp90aa1, Rbm3, Arpc1b, Krtap3-3, Ran, Erbb3, P2rx7, Kif23, Fxyd3, Dbi, Ctss, Calm2, Tm9sf1, Actg1,
Or13j1, Rps15a, Zkscan3, Slc25a3, Rabggtb, Sumo1, Gm4354, Vamp5, Actr3, Kmt2e, Cdc42se2, Maz, Ckb, Ubb, Psmd6, Rsrp1, Fabp4, Rps27l, S100a4, Ss18l2, Dr1, Sdc4, Rhob, Hspa1b, Litaf,
Prdx1, Sec61a1, Hnrnpll, Arl6ip5, Hspd1, Tagln2, Aopep, Hspa8, AW549877, Lims1, Sox4, Cyp2e1, Erdr1x, Sdhaf1, Ankzf1, Sgk1, Klf6, Nrep, Chordc1, Mapt, Slc25a5, Abracl, Sowaha, Psma5, Hmgb1,
Tnfrsf21, H3c3, Arf1, Gstp1, Vmp1, Plk2, Fbp1, Ctsl, Plekha1, Notch1, Fyn, Jtb, Eif1b, Akr1b8, Ptma, Eif4a2, Aatk, Emp1, Wdr1, Reln, Psma7, Syt7, Bzw2, Wdr82, Psmc2,
Trim46, Tra2b, Psmd14, Apod, Ccnd1, Ywhag

Down-regulated or lower (344):
4833439L19Rik, Abcd3, Acaa1a, Acly, Acta1, Actc1, Actn3, Adgrd1, Ahcy, Ahnak, Akr1b1, Aldh2, Aldoc, Ank, Anxa3, Arfgap3, Arhgap21, Arl1, Arl3, Arl5a, Arl6ip1, Arln, Arpc1a, Arpc2, Arxes2,
Ash1l, Atf4, Atp1a2, Atp2a1, Atp5mk, AW121686, BC004004, C3, Cav1, Ccl6, Ccn4, Cd24a, Cd59a, Cd74, Cd81, Cd9, Cd93, Cdc42, Cdc50a, Cdkn1a, Cers2, Ckm, Clcn3, Cldn5, Clptm1l,
Clta, Cltc, Cmbl, Cmtm6, Cnn3, Col14a1, Col1a1, Col3a1, Col4a1, Col6a1, Col6a2, Col6a3, Colq, Cops6, Cops9, Copz2, Cox6a1, Cpeb2, Crtap, Cyb5a, Cyp2d26, Cyp4v3, Cyp51, D030029J20Rik, D430019H16Rik,
Degs1, Dhcr24, Dock9, Dstn, Dynll1, Ebf2, Ebp, Ech1, Eef1a2, Egln1, Eif1, Elovl1, Elovl6, Emid1, Emp2, Eno3, Enpp2, Epb41l2, Epn1, Erbb4, Evi5, Fabp5, Fads1, Fasn, Fcgrt,
Fdft1, Fdps, Fgf1, Fgf4, Flot1, Fn1, Fndc1, Fth1, Fut8, Galnt6, Gatm, Gdf5, Gdi1, Gfi1, Glod4, Glrx3, Gm14743, Golga7, Gpat4, Gpc3, Gpr137b-ps, Gpr37l1, Gsn, Gucy2c, H19,
H2-Q7, H2-T11-ps, H2bc4, H3c14, Hcfc1r1, Higd2a, Hmgcr, Hmgcs1, Cpd, Hras, Hsbp1, Hsd17b10, Hsd17b12, Hsd17b7, Hspb2, Idh1, Idi1, Igf2, Igfbp6, Il16, Inpp5a, Islr, Itgb4, Itm2a, Itpkb,
Kcnk1, Kdelr1, Kif1c, Lama2, Lamp1, Ldlr, Limch1, Lmo4, Lox, Lss, Fez1, Maged1, Maged2, Mal, Man1b1, Map3k2, Map4, Mapk3, Mapk8ip1, Marchf6, Mettl9, Mid1ip1, Mlec, Mpdz, Mprip,
Mpz, Msmo1, Mt2, Mtpn, Mup4, Mup5, Mvd, Myadm, Myh4, Myl1, Myl9, Mylpf, Myrf, Nab1, Nacc2, Naxe, Ndfip2, Ndn, Ndrg1, Ndrg2, Ndufa13, Ndufa5, Ndufa7, Ndufb7, Ndufs6,
Nek7, Nes, Nop53, Npc2, Nras, Nsdhl, Nucb1, Oga, Ogn, Omt2b, Osbpl5, Ostf1, P4ha1, Paip2b, Papss1, Park7, Pcyt2, Pdgfa, Pdrg1, Pea15a, Peg3, Pgm2, Pgrmc1, Pkdcc, Pla2g7,
Plac9, Plpp3, Pnkd, Polr2f, Pomc, Mbp, Prkacb, Prkca, Prss29, Prx, Ptdss1, Pter, Ptpn13, Ptpn6, Ptpre, Pttg1ip, Pvalb, Rab2a, Rab5a, Rac1, Ralbp1, Rap1gds1, Rdh11, Reep5, Rell1,
Rer1, Rgcc, Ripor2, Rnf11, Rnf13, Rnpepl1, Rpl12-ps1, Rpl13, Rpl28, Rpl34, Rpl41, Rps13, Rps16-ps2, Rrbp1, Rs1, Rtn1, Rtn3, Rtn4, S100b, Sar1a, Saraf, Sbds, Sbf2, Sc5d, Scarb1,
Scd1, Scd2, Sema3b, Septin2, Serpinc1, Serpind1, Sesn1, Sft2d1, Sgce, Spp1, Sh3bgrl, Sirt2, Slc25a1, Slc41a1, Slc72a1, Slco3a1, Smdt1, Smoc2, Snca, Sncg, Snrp1c-ps2, Snx13, Acat2, Sowahc, Sparcl1,
Spop, Sptlc2, Sqle, Add1, St6gal1, Stab1, Stmn1, Strn3, Stx4a, Stxbp1, Sult1a1, Svil, Sypl1, Tab2, Tagln, Tent5c, Tg, Tiparp, Tkt, Tlcd4, Tmed7, Tmem119, Tmem134, Tmem160, Tmem176a,
Tmem176b, Tmod3, Tnks2, Tnnc2, Tnnt3, Tnxb, Tprg1l, Traf2, Tuba1a, Tuba1b, Tuba1c, Tubb5, Ugt8a, Vwa7, Wdfy2, Wipf1, Wnk1, Zfp94, Zfr
